Organism: Homo sapiens
Source: Harmonizome dataset LINCS L1000 CMAP Chemical Perturbation Consensus Signatures
Set type: small molecule perturbation
Association: gene-small molecule associations by differential expression of gene following small molecule perturbation
Measurement: gene expression by L1000 assay

Increased expression (1):
SYNGR3

Decreased expression (3):
ZDHHC6 TRDN MYH6

Gene set: BRD-K26461874
